Gene list: HCV_8week+IFN-a_None_GSE37715
Species: Homo sapiens
Database: Harmonizome dataset GEO Signatures of Differentially Expressed Genes for Viral Infections
Study: GSE37715
Link: http://www.ncbi.nlm.nih.gov/geo/query/acc.cgi?acc=GSE37715
Set type: virus perturbation
Association: gene-virus associations by differential expression of gene following viral infection
Measurement: gene expression by microarray

Increased expression (300):
LMBRD1, ZNF563, OTULINL, EPG5, PABPC4, MRS2, ZNF33A, CHD6, KLHDC1, PLEKHA8, ZNF701, CCDC112, CYBB, ITGAL, PGAP4, EIF3C, POP5, POLR3E, CWF19L2, ZNF146, OSBPL2, CCDC171, RIN2, DIP2B, ZDHHC5,
OAZ1, INTS7, PCDHA12, IL20RB, NBR1, UBE3C, TMEM230, BAGE, CCDC125, POLR1B, ZNF471, ATP8A1, CIAPIN1, ZNF318, SLC4A5, GREB1, MLYCD, GRB10, DIS3L2, FAM120B, SKAP2, NSMAF, NUP42, ZBED1, ZMYM2,
ASTL, SNRPN, THAP8, SYT14, PTTG1IP, YBEY, TAS2R14, HEATR3, NCBP3, ZNF568, SBF2, GTF2I, LMBR1, WNT3, RTN4, G2E3, SMC5, SLAIN2, ARID2, LTV1, ACOT6, YME1L1, ANKHD1, ZNF268, ERCC5,
ZNF33B, SLITRK6, MRPS25, PDCD2, ZNRF2P1, DLC1, CDK13, DPP4, TNNI3K, ZNF343, HELZ, PKNOX1, ZNF7, SETD6, CEP76, GART, MAEA, PTPN21, CSRNP3, MDH1, TPR, TRIM66, SLC25A38, GEMIN4, LRRC8D,
GAB1, PTK2, SNAPC3, NR1H4, MRM3, CEP295, DTWD1, NFX1, LOC100272217, CASD1, RYR2, NEK4, LZIC, MRPL45, RUFY2, BLOC1S5, NMBR, MAGOHB, NMD3, GPR19, SNX24, CYLC1, EPN2-IT1, ZNF397, YPEL4,
ELP3, LOC100996419, AHCTF1, LOC149351, ZNF550, ARFGAP2, C11orf65, CALML4, PIAS4, ZNRF1, TEAD1, GMPR2, HOXA7, CCT8, CALHM4, MFSD8, TAS2R45, MYO1D, CCDC142, RSPO2, LRRC7, ACP1, DKFZP564C152, LOC100128288, NVL,
SPAG9, MTA3, DDX42, APOB, METTL3, KCTD7, LRGUK, SLC22A25, OGFOD1, ZNF382, KIAA1586, PSEN1, C2orf68, ZNF451, BOLA1, CYP11A1, EPB41L4A, KDM4C, SLC30A8, ZC3H8, LOC646736, INTS4, ST7-AS2, CLTC, TTC6,
HTATIP2, RANBP6, ZNF493, STK38, SMG1, NKAPD1, FBXL20, PIGV, EXOC2, ZNF37A, DYNC1LI2, KNL1, BRD8, MCPH1, SNX19, AMPD2, CLU, CHIAP2, POLR1C, ADH5, TIGD7, ZNF395, LOC100129620, SERAC1, BBS4,
XPC, PMP2, FAM110B, LRCH3, GTF2A2, NHLRC2, SPOUT1, DBI, ABRAXAS2, ZNF148, VPS8, RAB8A, ENTPD4, SARS1, CYP2R1, RASA2, TMEM186, DCBLD2, IWS1, MAPKAPK5, GPATCH1, LOC286272, PRPF6, NSD1, ZNF117,
WDR89, ATG10, CBFA2T2, MAP3K7, C1S, CCDC174, PLCXD2, MAGEE2, ERCC1, MAP3K2, AGGF1, DCUN1D4, LOC283788, HPS4, RGS1, PDXDC1, SDHB, RNF166, AKR1C1, PHRF1, MRPS14, GPX8, HORMAD1, LINC00518, FOXN2,
RAB39A, BRD10, ZFP1, NCOR1, POLR3F, HECTD4, ZNF621, LAMA2, ZNF605, ZNF354B, RNF135, NFYC, PRKAB2, MIA2, COQ5, LPAR2, LRIG2, EIF2B5, PHF3, PCID2, EIF2S1, USP24, PTH, SPPL3, ADAMTS3,
KATNA1, LOC100287497, RHOT1, GRB14, LONP2, PPFIBP2, POMGNT1, SMARCAL1, MTHFD2L, SMAD2, MICOS13, ALG9, F11, BPTF, PSTK, DNAAF6, DDX19A, NSMCE4A, TRIM4, MYOM2, EN1, FBXO42, NDUFB3, ZBTB34, CASP8AP2

Decreased expression (300):
ENTPD6, THBD, OPRM1, MMP24, LPAR3, MCHR2, ARL5C, CCBE1, BLOC1S1, KCNJ9, GAL3ST3, KCP, CD84, SSX1, RHOF, PLK5, EIF3H, MMP2, ZNF212, MTMR7, NACC1, PDZRN3, FLI1, LOC283140, BMP1,
EHD2, CDC20B, LYPD3, RIMS2, CBLL2, MS4A1, FABP1, LMF1, SLC6A7, MECOM, UBOX5, FNDC4, IFRD2, STARD8, LOC158960, USH1G, CSTL1, VDR, COQ6, EXOC3L1, GLRX3, SH3GLB2, OBSCN, ANGPT2, AMZ1,
LAIR1, JAK3, ADAM28, KRTAP17-1, CTLA4, KCNC4, LPIN3, PRSS55, KCNAB1, ENO1-AS1, WDR11-DT, DOCK6, CRISP1, CAVIN1, RBM22, NDST2, GAD2, MBD3L1, GAS2L2, CD6, LOC100505711, MYL11, A2ML1, LRRC17, ANTXR1,
ADRB3, MAK, ZNF804A, ELMOD1, MAP1LC3B, TAGAP, LINC00682, GATA3, FLJ38379, LEF1, CORO1B, PTPN18, LGALS13, NAV2-AS4, PRTN3, LRTM1, USF2, ATP6V1F, KCNK3, MAP6, DISP3, PPM1F, B4GALT2, OR5V1, C9orf50,
FBF1, FCRL5, RASL12, PAX1, RFTN2, HOXD10, ZBTB47, CFAP157, CA4, NAV1, PLIN5, ANHX, GAS1, CAPN9, FNDC11, TINAG, MRPS16, ICA1, ERAL1, APOE, LOC100128653, CLPB, NPAS3, PHF1, DSC3,
GSK3A, NPCDR1, IFT140, KIR2DL1, HLA-DOA, HOXB3, MGC39584, REG4, GRIN2B, SLC9A2, GARIN3, SSX3, SPATA31H1, ING4, INSL3, ESPNL, URM1, FBXL21P, NKPD1, MYCBPAP, TFAP2A, RAB5A, NUDT17, GPATCH3, PLA2G7,
ANAPC15, PDE1A, MMP17, KCNE2, OTUD7A, KCNH7, BTN2A1, LOC497256, ASPNAT, C21orf91-OT1, CACNB1, GAFA2, CST11, IL27RA, USE1, B3GAT1, PRDM5, PCDHB2, PAX8, MAPT, OSBP2, TPTE, ZNF771, ARHGEF16, CD68,
FBXL18, FRZB, MFGE8, DNAH10, ATRNL1, ELAVL3, GAB4, EPHA4, LILRA2, EGLN3, PSMD14, FMN2, IL31RA, AMHR2, ZNF629, RHO, RELT, VEZF1, CLDN18, AFF1, MINK1, HRH4, FCRL3, LOC100130175, CDHR1,
CX3CR1, MYO19, HHIPL2, DMWD, LZTS1, RHOBTB2, LIMS3, SLPI, OR10D1P, OR2AK2, FLJ36840, EBF2, ABLIM2, FGF4, FREM1, ZNF419, TAFA5, TRIM50, WFIKKN2, LOC441601, TPCN1, ACTC1, TCP11L2, PLD4, RBMS3,
MTSS2, TXK, H6PD, TBX22, NRG1-IT1, NOTCH3, KRT85, ACTR3BP2, EDIL3, TESMIN, VWDE, KIR3DX1, FTL, RNF212, JPH3, CRYBB1, RGS11, SERPINE1, RTF1, LINC00642, HOXD4, BPIFB1, CALB1, GATA1, BMP15,
WNK2, FEZF2, MYOZ3, GDF11, PYGO1, ZNF536, ZMIZ2, EBF3, TTLL13, H1-7, TSSK3, FGD5, CLEC3B, SIGLEC9, LMX1A, PLEKHG2, CLEC12A, CEBPA-DT, ATP4B, PECAM1, PNMT, TWIST2, FAM181A, IGFL1, SLC4A9,
FRMD8, TRERF1, CSF3R, LRRC37A4P, RABL6, KLHL11, OR5G1P, TGFB1, C5orf58, AKAP14, MMP19, SLC46A2, GPR6, PRLH, RBM20, ACOXL, SPRING1, LOC729810, TMEM100, ZDHHC19, PLXDC2, OR10R2, TMEM134, LMOD1, YWHAH
